Organism: Homo sapiens
Source: Enrichr library LINCS L1000 Chem Pert
Set type: genes differentially expressed after treatment with a drug or compound
Resource: https://clue.io/

Up-regulated or higher (60):
ABL1, ACTG1, ADAM17, APOE, ARHGAP28, ATAD2, C1orf116, C1QA, C1QB, CA12, CACNG4, CACNG5, CASQ2, CCL18, CCND2, CDC45, CFH, CIZ1, CLTA, CTAG2, CUL4B, DDX28, DPM3, DYRK2, EI24,
EZH1, FLVCR2, GHR, GJB3, GOLGB1, H2BC4, HBB, HFE, HLA-DMA, IMPDH1, INKA2, ITCH, L1CAM, LHCGR, NAXD, NFKBIE, NOTCH1, NOX4, NPM1, ODR4, P4HA2, PAX8, PNP, PTPN21, RAD50,
RAI14, SKP1, SZRD1, TAF4, TAX1BP1, TEDC2, TRAPPC11, WASHC3, ZNF821, ZWINT

Down-regulated or lower (54):
ABHD4, ACSBG1, ACVR1B, AKR7A3, AKT1, ALDH6A1, AP3D1, APEH, ARHGAP15, ART1, ASPN, BABAM2, BBS7, BIRC3, BLNK, BLOC1S1, CACNA1I, CALM1, CALU, CCL5, CCNH, CD74, CEMP1, CHD3, CLSPN,
COMT, CRB1, CRYZ, CTF1, CTNNA1, DPP6, DSP, EIF3M, ELK4, FERMT2, FKBP4, GABRR2, GPR161, HESX1, HNRNPH2, IFI44L, KANSL1L, MTCL1, NR5A2, PDE4DIP, PROS1, RFX5, SMNDC1, TMEM267, TRAPPC6A,
UBE3C, USP14, VIPAS39, ZNF451

Gene list: CPC014 VCAP 6H-BRD-U64289953-10.0
